# Gata4 KO mouse GSE66016 sample 2656

Organism: Mus musculus
Source: Enrichr library Gene Perturbations from GEO
Set type: genes differentially expressed after knockdown, knockout, mutation or overexpression of the named gene
Resource: http://www.ncbi.nlm.nih.gov/geo/

Up-regulated or higher (270):
Sccpdh, Chrna1, Hspb8, Adgra3, Igfbp2, Tmed9, Cpe, Fth1, Slc25a5, Pgm2, Vgll2, Ppp6c, Slc25a3, Psmb7, Ryr1, Myom2, mt-Atp6, Klhl21, Des, Atp1a1, Kctd10, Ccng1, Pomp, Rasl11b, Ndufc1,
Pgp, Eno1, Hspa8, Got2, Myh8, Suclg1, Ndufv3, Gja5, Prdx1, Serinc1, Prnp, Nelfcd, Ube3b, mt-Nd1, Ndufa8, Itm2a, Syap1, Tmem64, Cox4i1, Cryab, Ephx1, Crym, Riok3, Tmem176b, Ass1,
Hpgd, Hadhb, Atp6v0e, Mknk2, Ubg, Grina, Snx18, C78339, Tubb2b, Ubxn1, Mtres1, Alas1, Cdk5r1, Ybx1, Myl1, Cdv3, Tmem109, H2bc4, Surf4, Tnnc2, Cdkn1a, Sspn, H1f2, Cavin2, Eif2s3x,
Purb, Atp5f1c, Ppme1, Armcx2, Lpar4, Shisa2, Pygo2, Olfml2b, Cdkn1c, Chrng, Nmt1, Ier3, Atp6ap1, Irgm1, Tap2, Cavin4, Cyc1, Tnnt1, Stbd1, Myl4, Emc4, Rpl41, Cox7a1, 2310033F14Rik, Jmjd6,
Tubb4b, Retreg1, Neu1, Dynlt3, Pdia3, Pfn2, Rabgef1, Mylpf, mt-Co2, Hspb6, Usp20, Sypl1, Tax1bp1, Atp5mj, Armcx1, Tceal5, Park7, Actr1a, Ldha, Timm17a, Slc35b1, Atp6v0d1, Cst3, Irx3, Atp5mc3,
mt-Cytb, Anxa3, H19, Atxn2, Tfrc, Anxa6, Cited2, Prkaca, Tnnt3, Gadd45a, Fam162a, Atp6v1b2, C1qtnf3, Uaca, Bscl2, Ccdc47, Actn3, Csrp1, Serpinb1a, Eif4a1, Gpc1, Myom3, Atp2a1, Pgk1, Psmc5,
Senp2, Rps27l, Tmem119, Nrbp2, Ubb, Erp29, Cxcl1, Ca13, Ppp1r27, Hes6, Ube2o, Cct8, Actc1, Ppp1r3c, Ik, Med30, Vdac3, Ilkap, Dner, Ctsb, Vdac2, Pdlim3, Hsph1, Pgam2, Mt1,
Inppl1, Cyria, Rplp1, Psmd4, 9930105H17Rik, 1110002E22Rik, Sdhc, Atp6v1e1, Hspa9, Ndufa10, Aldh2, Psmb6, Gpx4, Acta1, Tubb6, Fxyd6, Ampd1, Gpx3, Igf2, Ssx2ip, Ndufa13, Phlda1, Uqcr11, P4hb, Tpi1,
Myom1, Pacs2, Mfn2, Anxa1, Acta2, Ckm, Gabarap, Hspb1, Rnasek, Actn2, Sod2, Uqcrh, Tnni2, Fars2, Sif1, Morf4l1, Usp28, Nfe2l1, Supt6, Rgma, 2310002L09Rik, Pfkm, Cdh15, Psma4, Palmd,
Atp2a2, Ckmt2, Pde4dip, Myh1, Sod1, Ky, Myf6, Ppia, Chchd10, Lrrn1, Wdr1, Pdha1, Lypla2, Wsb1, AW551984, Cox19, Tpm2, Pip4k2a, C2cd2l, B2m, Tmsb10, Sec13, H2bc11, Fhl1, Psmc3,
Mgarp, Uqcrc1, Atp5mf, Cox6c, Btbd1, Mgp, Fabp3, Bltp3b, S100a11, Psap, Coxfa4, Mdh2, Psmb2, Tnnc1, Lamp1, Ca3, Ptgis, mt-Nd4, Eno3, Ubap2

Down-regulated or lower (330):
Ndufa6, Atf5, Errfi1, Degs1, Utp11, Selenos, Rps15, H2az1, Gal, HIST1H2AP, Fkbp1a, Taldo1, Tubb5, Svbp, Phlda3, Ppp2ca, Uba52, Lgmn, Hdgf, Rab2a, Ei24, Aif1l, Ssr3, Aprt, Mrpl27,
Tmem11, Gm10029, Hrc, Sec11a, Enc1, Rplp2, Eif1, Scx, Use1, Rpl23, Snx17, Pon2, Ehd4, Tagln2, Rsl1d1, Rps4x, Pfdn5, Ndufs7, Tnni1, Prkacb, Ly6a, Pdlim4, Psat1, Prkg2, Chac1,
Axl, Eef2, Hsd17b10, Gm10145, Supt4b, H2ac20, Hmgn1, Trir, Ifitm3, Klhl41, Rpl27, Eif2ak2, Lsm4, A830080H07Rik, Ifitm1, Elob, Ppp1r18, Polr2g, Scin, Ccnd1, H2ac19, Rpl3, Serpinb6a, Tsen34, Tmsb4x,
H3f3b, Zfas1, Prl2c2, Rps11, Zfyve21, 2310022B05Rik, Sct, Pdgfa, Rpl12, Rpl22, Selenoh, Tmem234, Dusp3, Sumo2, Capns1, Ube2l3, Asns, Emp3, Coa3, Ppp2cb, Lgals3bp, Nupr1, Tmem147, Csrp3, Pex39,
Emp1, Ifi27, Plpp3, Rpl24, Eif4ebp1, Rps3, Uba7, Zwint, Rpl9, Bag1, Marcks, Nop58, Tpst2, Tuba1b, Ifit3, Rps5, Popdc3, Trim8, Thap11, Eif3d, Phf5a, Prl2c3, Rps8, Tmem126a, Gamt,
Mrpl50, Maf1, Hacd3, Septin11, Dhrs7c, Rasa1, Cd63, Ccnd2, Cdt1, Hmga1, Prr13, Hibadh, Prl2c4, Vim, Emc6, Cyb5b, Mrps17, S100a10, Odc1, Rps2, Lbh, Fkbp4, Ndufs6, Psmb4, Tcap,
Eif3g, Igfbp5, Farsb, Lgals3, Chchd1, Nme1, Vamp3, Pwwp3a, Mrps30, Alad, Higd2a, Mthfd2, Mrps34, Jagn1, Reep5, Shisa5, Gm12816, Rpl26, Klhl40, Samd9l, Fgf21, Cenpa, Tmem160, Mapre1, Bgn,
Rtn2, Pdpn, H4c1, Rpl34, Lsm14a, Srsf2, Cdk5rap3, Arln, Csde1, Isg15, H2ac15, Arl6ip1, Map4k4, Rpl32, Etf1, Sh3bgrl3, Adissp, Rps10, Rab28, Nsmce1, Eif4h, Eif1a, Adora1, Rps19, Rps12,
Sap30, Rnaset2b, H2ac10, Mx2, Tmem256, Tspo, Asb2, Aip, Ankrd1, Xbp1, Rps9, Mrps33, Pdap1, Zcrb1, Eef1a1, Rps25, Bok, Rpl36al, Rpl36a, Snrpd3, Alyref, Mb, Ndufab1, Tmed10, H2ac13, Rps29,
Krtcap2, 1110038B12Rik, Zc2hc1a, Snrpd2, Antkmt, Ctnna1, Atp5f1d, Atf4, Rsad2, Gm6548, Rps13, Irgm2, Mustn1, Eef1g, Pvalb, Tmem184b, Dnttip1, Mrpl23, Cops9, Fbxo6, Rpa1, H2ac12, Aimp1, Pdlim1, Rpl18,
Rabac1, F2r, Rpl31, Wsb2, Ndufa7, Rpl28, H2ac7, Hat1, Rpl19, Rpl10a, Tpm4, Apol9b, Ier3ip1, Cstb, Usp18, Ifitm2, Eif2s2, Pigbos1, Reep1, Siva1, Rps16, Fnbp1l, Smim26, Hpf1, Imp3,
BC003965, Pcgf5, Mrps6, Timp1, Agrn, Rpl39, Uqcc2, Rps7, Gadd45g, Ddx24, Serpinf1, Neurl1a, Crip2, Gbp3, Pttg1ip, Rps21, Eif3f, Sbds, Spp1, Ccl7, Sae1, Btf3, Actn1, Gins4, Fst,
Nudc, Ubb-ps, Ppib, Cetn3, Atp5if1, Nrep, Rps26, Sms-ps, Gm6988, Plgrkt, Rpl35, Pgs1, H2ac22, Ndufa1, Mtch1, Rpl37, Snrpd1, Ywhab, Bst2, Casq2, G3bp1, Ppp1ca, Cd82, Zyx, Cers2,
Col18a1, Ranbp1, Rpl27a, Rps14

Study: GSE66016
